Organism: Mus musculus
Source: Enrichr library SysMyo Muscle Gene Sets
Set type: genes differentially expressed in disease samples or models against controls
Resource: http://sys-myo.rhcloud.com/

Up-regulated or higher (189):
Gas6, Fhl2, Ldb1, Epn1, Jph2, Gsk3a, Mgll, Ppp2r3d, Plekhm2, Axl, Itga5, Mgp, Eng, Pgm2, Ndufc1, Uqcrc1, Smim19, Polr2e, Rps5, Msn, Bzw2, Gga1, Tmem63b, Ap4s1, Coro6,
Ppp1r14a, Eif1b, Arhgdia, Atg5, Gstm5, Stk11, Tle5, Npepl1, Chkb, Mlycd, Tcp1, Rab3a, Tom1l2, Rusc2, Idh2, Hadha, Bcat2, Vegfb, Trip10, Bag3, C1ra, Fis1, Arf1, Zswim8, Cd300lg,
Naa38, Hspg2, RP23-281H4.12, Gabarap, Exoc3l4, Npy1r, Acy3, Dguok, Ticam1, Sdhc, Gbf1, Tesc, Stub1, Anpep, Hsp90ab1, Acads, Nudt3, Ier3, Cpxm1, Gnptg, Eef2, Irs2, H1f10, Gmpr, Map7d1,
Tap2, S1pr1, Asb8, Emilin2, Exosc10, Eif3k, Hspbp1, Lamb2, GM15440, Atp1a1, Bag1, Ucp2, Slc25a22, Pex5, Cyth2, Eif4g1, Actn4, Prpf3, Sorbs1, Atg4d, Psmb2, Crip1, Hhatl, Akap8l, Calu,
Fbxo6, Pmm1, App, Eef1a2, H19, Xpo6, Hdac5, Pdk2, Zfp428, Ddx39b, Eral1, Slc35a4, Ece1, Snapc4, Itga7, Prrc2a, Zdhhc1, Prdx3, Smarcd3, Ptms, Tmed3, Gpx3, Ptov1, Arl2, Git1,
Selenbp1, Tmem119, Dnajb5, Fastk, Hspb7, Ndufa7, Eif4ebp2, St3gal4, Cox8a, Wbp2, Gata6, Fkbp8, Habp4, Egln1, Hexd, Des, Ubl7, Gpr137, Ubqln4, Pdgfb, Rpl8, Pcbp1, Gemin7, Serpinb6a, Puf60,
Slc38a3, Serpinh1, P3h4, Kdelr1, Klf2, Nfic, Kcnk3, Csk, Mypn, Carns1, Banf1, Polr2m, Rab11fip3, Ubxn1, Ipo13, Triobp, Pkm, Josd2, Dmpk, Ube2m, Akt1, Mlana, Ppp1r37, Naxe, Rnf167,
Nf2, Slc25a23, Sdhb, Mapkapk2, Ndufa3, Efnb3, Sgpl1, Rras, Ncln, Olfml1, Borcs6, Akt1s1, Fmc1, Asb10

Gene list: MGS747 Murine age12wk heart Pitx2 KO v WT GSE50399
Study: GSE50399
